Organism: Homo sapiens
Source: Harmonizome dataset CM4AI KOLF21J CRISPRi Gene Perturbation Atlas
Set type: gene perturbation
Association: gene-gene perturbation associations by differential expression of gene A following perturbation of gene B
Measurement: gene expression by RNA-seq

Increased expression (237):
COL19A1 DDN CCNB3 TBX18 UCP3 PAX3 PAX5 MEI1 FOLR3 GABRA4 HORMAD1 SLC35G6 RAX SLC6A18 AGTR1 UCN SLC5A9 CHRND KNG1 SLC46A3 HEATR9 IL22RA1 NUGGC ADAD2 SLC23A3
GYS2 RTP1 SERTM1 SPAG8 RNASE6 GPT ANXA2R WFDC11 NFE2 KLLN IL2RB MMP20 C3orf22 PTGER4 C1orf141 KCNE4 DLX4 F2 CX3CR1 SOWAHB TCP11 IL17F SAXO3 LOC122539214 HTD2
PNMA8B CES4A GIPC3 SAPCD1 MYH6 MGAT4D PLN GUCY1A1 PLAAT4 DEFB131B EPCIP THSD8 H3C13 H4C15 GREP1 FYB2 H3C3 ACP4 H1-8 OTOR CEACAM5 SMLR1 SIM2 CACNA1S AGT
NXPE2 LTBP2 PCDHB14 PCDHA3 CAPN14 P2RY6 TBX3 RASAL3 PRR4 SLC2A7 TMPRSS4 TMEM40 DOK2 KHDC1L ACE2 PNPLA1 OOSP1 CCR3 KLHL35 RAB7B MAB21L1 CERS3 SPATA9 SLC17A8 NOX1
TMEM132E NT5DC4 STAB1 BLID ESAM CD200R1 SMYD1 ZMYND15 AGAP2 TSPAN32 TMEM31 EFCAB3 GPR12 SERPINB11 PAGE4 IRGM SPATA3 DSC1 ISL1 NPFFR1 KLHL40 CAMK2B SEC14L3 CYSLTR1 ANKRD66
PPP1R14C PDZRN4 CRYBB3 KLK11 IBSP AMER2 GRAP2 POU3F2 IL33 ANKRD2 GPRC6A ACTR3C ZNF831 ZPLD1 GPBAR1 POU4F3 ELANE GOLGA8H NUTM2F CROCC2 TRIM7 CDCP2 KCNK4 NLRP14 ALOX15B
DEFB134 CHRM4 SLC34A1 ORM1 WNT4 RBBP8NL SUN3 LRRC31 CD70 SLC30A10 PLPPR4 SLC16A6 CD38 COQ5 ENPEP CACNA1F FKBP7 ELOF1 C3orf18 COL9A3 EYA4 SULF1 DKKL1 NFKBIL1 RAF1
BNIP2 ZNF709 PPP4R3A PRKCZ SARNP ESCO1 TIMCC KASH5 ETNPPL RIBC1 CYTIP LRRK2 BBLN ENO1 PKP1 TMPPE ZNF280B GALR3 EPHB2 EGLN2 UBA5 ARGLU1 RBM15 ZNF493 RPL26L1
SH3PXD2A C2orf80 CHIC2 TAFA3 PHB1 COX6C RRP15 USHBP1 EXOSC7 STUM MFAP1 SLC36A1 INTS15 THBS2 RAN CLPTM1 PPP1R35 MLST8 CENPX VMA22 PHF7 WDR41 DRAXIN HDLBP CCNDBP1
MFSD12 S1PR3 ZNF398 ELMO1 KIFBP PODNL1 MIOS SLC25A3 TATDN3 CYB5R2 ZNFX1 KIF1B

Decreased expression (119):
- BICRA (BRD4 interacting chromatin remodeling complex associated protein)
- JPH2 (junctophilin 2)
- IFIT1 (interferon induced protein with tetratricopeptide repeats 1)
- INHBA (inhibin subunit beta A)
- CERS6 (ceramide synthase 6)
- NCF2 (neutrophil cytosolic factor 2)
- STMN2 (stathmin 2)
- GHRL (ghrelin and obestatin prepropeptide)
- ZNF76 (zinc finger protein 76)
- RCSD1 (RCSD domain containing 1)
- EBF3 (EBF transcription factor 3)
- GP1BA (glycoprotein Ib platelet subunit alpha)
- PLA2G4B (phospholipase A2 group IVB)
- TACSTD2 (tumor associated calcium signal transducer 2)
- SLC22A25 (solute carrier family 22 member 25)
- LOC114841035 (uncharacterized LOC114841035)
- PLB1 (phospholipase B1)
- ERVFRD-1 (endogenous retrovirus group FRD member 1, envelope)
- TMEM217 (transmembrane protein 217)
- S100A2 (S100 calcium binding protein A2)
- AFTPH (aftiphilin)
- IQCJ (IQ motif containing J)
- PFKFB1 (6-phosphofructo-2-kinase/fructose-2,6-biphosphatase 1)
- ACTG2 (actin gamma 2, smooth muscle)
- C2CD2L (C2CD2 like)
- TLE6 (TLE family member 6, subcortical maternal complex member)
- HPX (hemopexin)
- CNGA4 (cyclic nucleotide gated channel subunit alpha 4)
- GCKR (glucokinase regulator)
- PCDHA13 (protocadherin alpha 13)
- P2RX1 (purinergic receptor P2X 1)
- CTXN2 (cortexin 2)
- RPS21-DT (RPS21 divergent transcript)
- KLHL10 (kelch like family member 10)
- FAM240C (family with sequence similarity 240 member C)
- ETV3L (ETS variant transcription factor 3 like)
- MISP3 (MISP family member 3)
- C22orf31 (chromosome 22 open reading frame 31)
- ALX4 (ALX homeobox 4)
- ACSL5 (acyl-CoA synthetase long chain family member 5)
- CDHR1 (cadherin related family member 1)
- GOLGA6L10 (golgin A6 family like 10)
- ADGRA2 (adhesion G protein-coupled receptor A2)
- SLC67A1 (solute carrier family 67 member 1)
- IFT70B (intraflagellar transport 70B)
- PRPH2 (peripherin 2)
- EXOC3L2 (exocyst complex component 3 like 2)
- JHY (junctional cadherin complex regulator)
- FAM81A (family with sequence similarity 81 member A)
- MMD (monocyte to macrophage differentiation associated)
- SEC22B (SEC22 homolog B, vesicle trafficking protein)
- PCSK9 (proprotein convertase subtilisin/kexin type 9)
- PDE4C (phosphodiesterase 4C)
- WWC2 (WW and C2 domain containing 2)
- MAN2A2 (mannosidase alpha class 2A member 2)
- ZRANB1 (zinc finger RANBP2-type containing 1)
- TSPAN14 (tetraspanin 14)
- NEDD9 (neural precursor cell expressed, developmentally down-regulated 9)
- NF2 (NF2, moesin-ezrin-radixin like (MERLIN) tumor suppressor)
- CSRNP1 (cysteine and serine rich nuclear protein 1)
- MYBBP1A (MYB binding protein 1a)
- RGS3 (regulator of G protein signaling 3)
- USP25 (ubiquitin specific peptidase 25)
- NFAT5 (nuclear factor of activated T cells 5)
- NIPAL1 (NIPA like domain containing 1)
- GNPTG (N-acetylglucosamine-1-phosphate transferase subunit gamma)
- SAMD10 (sterile alpha motif domain containing 10)
- KLK6 (kallikrein related peptidase 6)
- C1QTNF12 (C1q and TNF related 12)
- IFI27 (interferon alpha inducible protein 27)
- GRB2 (growth factor receptor bound protein 2)
- MRM3 (mitochondrial rRNA methyltransferase 3)
- SREBF1 (sterol regulatory element binding transcription factor 1)
- CUTA (cutA divalent cation tolerance homolog)
- PCDHGA5 (protocadherin gamma subfamily A, 5)
- CES3 (carboxylesterase 3)
- FCGBP (Fc gamma binding protein)
- C5orf58 (chromosome 5 open reading frame 58)
- MYO18B (myosin XVIIIB)
- KIAA0319L (KIAA0319 like)
- RASL10B (RAS like family 10 member B)
- TRAM1L1 (translocation associated membrane protein 1 like 1)
- ERICH5 (glutamate rich 5)
- COL8A1 (collagen type VIII alpha 1 chain)
- TPP2 (tripeptidyl peptidase 2)
- DIP2B (DIP2 acetate--CoA ligase B (putative))
- SND1 (staphylococcal nuclease and tudor domain containing 1)
- CCDC163 (CCDC163 homolog)
- PIK3CD (phosphatidylinositol-4,5-bisphosphate 3-kinase catalytic subunit delta)
- CC2D1A (coiled-coil and C2 domain containing 1A)
- BOLA1 (bolA family member 1)
- USP12 (ubiquitin specific peptidase 12)
- RPRM (reprimo, TP53 dependent G2 arrest mediator homolog)
- VTI1A (vesicle transport through interaction with t-SNAREs 1A)
- DNAJC5 (DnaJ heat shock protein family (Hsp40) member C5)
- INSL3 (insulin like 3)
- IQSEC2 (IQ motif and Sec7 domain ArfGEF 2)
- MARS1 (methionyl-tRNA synthetase 1)
- IKZF1 (IKAROS family zinc finger 1)
- MAP7D3 (MAP7 domain containing 3)
- S100A6 (S100 calcium binding protein A6)
- LCAT (lecithin-cholesterol acyltransferase)
- PHETA2 (PH domain containing endocytic trafficking adaptor 2)
- SOS2 (SOS Ras/Rho guanine nucleotide exchange factor 2)
- RABGAP1L (RAB GTPase activating protein 1 like)
- RERE (arginine-glutamic acid dipeptide repeats)
- MEX3A (mex-3 RNA binding family member A)
- DCAF11 (DDB1 and CUL4 associated factor 11)
- THOC2 (THO complex subunit 2)
- STS (steroid sulfatase)
- LMNB1 (lamin B1)
- MSN (moesin)
- ETV6 (ETS variant transcription factor 6)
- KLHL9 (kelch like family member 9)
- WDCP (WD repeat and coiled coil containing)
- EIF4ENIF1 (eukaryotic translation initiation factor 4E nuclear import factor 1)
- ASNS (asparagine synthetase (glutamine-hydrolyzing))
- CAVIN3 (caveolae associated protein 3)
- ZBTB39 (zinc finger and BTB domain containing 39)

Gene list: BCL3
B-cell CLL/lymphoma 3. This gene is a proto-oncogene candidate. It is identified by its translocation into the immunoglobulin alpha-locus in some cases of B-cell leukemia. The protein encoded by this gene contains seven ankyrin repeats, which are most closely related to those found in I kappa B proteins. This protein functions as a transcriptional co-activator that activates through its association with NF-kappa B homodimers. The expression of this gene can be induced by NF-kappa B, which forms a part of the autoregulatory loop that controls the nuclear residence of p50 NF-kappa B. [provided by RefSeq, Jul 2008] (NCBI Entrez Gene Database, 602)
